# Esmolol (hydrochloride)_H4

Organism: Homo sapiens
Source: Harmonizome dataset Tahoe Therapeutics Tahoe 100M Perturbation Atlas
Set type: drug perturbation
Association: gene-drug perturbation associations by differential expression of gene following drug perturbation
Measurement: gene expression by RNA-seq

Esmolol (hydrochloride) perturbation in H4 cell line (Tahoe Therapeutics)

Increased expression (100):
COL6A3 GAPDH FNDC3B SLC7A11 TGFBI IGFBP3 MAP1B CXCL8 FTH1 EXT1 KYNU SBF2 VMP1 OSMR DGKD ZCCHC7 SEMA3A EGFR MBD5 CANX ANKRD17 ACTN4 P4HB LPP GNPDA1
LOC112694756 AHNAK TNNC1 SLC6A6 EGR1 ACTN1 ANXA2 TNRC18 RABGEF1 CADM1 MICAL2 DST VCL TTC3 SMAD3 IGF2BP3 LDHA MAP4K4 CALD1 SCFD2 SEC31A LOX GLIS3 TNS3 ITGA3
ANKRD28 FLNA SLC38A2 AKAP9 TPM4 PABPC1 PHLDA1 GOLGB1 SRRM2 HDLBP ATXN1 KDELR2 BBS9 PTPRG GARS1 ARHGEF2 MON2 SLC2A1 CALU PDLIM5 SLC7A5 INHBA GNB1 ANKIB1 MGAT5
GANAB ITGA5 SDC4 COL5A1 PHF14 MACF1 SPRED2 COPA FAM20C EEF2 PRKCSH RNF213 PPFIBP1 HLA-A KPNA4 FSCN1 GRB10 MYH9 USP47 ATM ARIH1 SMC5 USP36 GOLGA2 SERPINH1

Decreased expression (100):
- MT2A (metallothionein 2A)
- NALF1 (NALCN channel auxiliary factor 1)
- HNRNPA2B1 (heterogeneous nuclear ribonucleoprotein A2/B1)
- SDK1 (sidekick cell adhesion molecule 1)
- DTNA (dystrobrevin alpha)
- PTMA (prothymosin alpha)
- PLOD2 (procollagen-lysine,2-oxoglutarate 5-dioxygenase 2)
- NPM1 (nucleophosmin 1)
- ERO1A (endoplasmic reticulum oxidoreductase 1 alpha)
- GBE1 (1,4-alpha-glucan branching enzyme 1)
- HSP90AA1 (heat shock protein 90 alpha family class A member 1)
- RPS2 (ribosomal protein S2)
- RPS23 (ribosomal protein S23)
- ITGA2 (integrin subunit alpha 2)
- RPS8 (ribosomal protein S8)
- NAP1L1 (nucleosome assembly protein 1 like 1)
- HNRNPU (heterogeneous nuclear ribonucleoprotein U)
- SERPINE1 (serpin family E member 1)
- IGF2 (insulin like growth factor 2)
- CCND1 (cyclin D1)
- RPL38 (ribosomal protein L38)
- RPLP1 (ribosomal protein lateral stalk subunit P1)
- IQCJ-SCHIP1 (IQCJ-SCHIP1 readthrough)
- PDE4D (phosphodiesterase 4D)
- CALM2 (calmodulin 2)
- RPL31 (ribosomal protein L31)
- RPS6 (ribosomal protein S6)
- RPL37A (ribosomal protein L37a)
- ZNF804A (zinc finger protein 804A)
- RPS25 (ribosomal protein S25)
- NRXN3 (neurexin 3)
- KCTD16 (potassium channel tetramerization domain containing 16)
- NUCKS1 (nuclear casein kinase and cyclin dependent kinase substrate 1)
- P4HA1 (prolyl 4-hydroxylase subunit alpha 1)
- STXBP1 (syntaxin binding protein 1)
- MATR3 (matrin 3)
- RPL9 (ribosomal protein L9)
- UBA2 (ubiquitin like modifier activating enzyme 2)
- KDM3A (lysine demethylase 3A)
- RPS24 (ribosomal protein S24)
- MXI1 (MAX interactor 1, dimerization protein)
- RPS17 (ribosomal protein S17)
- PRKDC (protein kinase, DNA-activated, catalytic subunit)
- ITGB3BP (integrin subunit beta 3 binding protein)
- UPP1 (uridine phosphorylase 1)
- RPL7 (ribosomal protein L7)
- NAMPT (nicotinamide phosphoribosyltransferase)
- LUC7L3 (LUC7 like 3 pre-mRNA splicing factor)
- RPS27A (ribosomal protein S27a)
- RPL34 (ribosomal protein L34)
- RPL12 (ribosomal protein L12)
- XPO1 (exportin 1)
- PTK2 (protein tyrosine kinase 2)
- RPS29 (ribosomal protein S29)
- RPL19 (ribosomal protein L19)
- RPLP2 (ribosomal protein lateral stalk subunit P2)
- HMGA2 (high mobility group AT-hook 2)
- STC1 (stanniocalcin 1)
- ITGB1 (integrin subunit beta 1)
- SLC5A3 (solute carrier family 5 member 3)
- ADM (adrenomedullin)
- KTN1 (kinectin 1)
- H1-4 (H1.4 linker histone, cluster member)
- FMNL2 (formin like 2)
- WWOX (WW domain containing oxidoreductase)
- VEGFA (vascular endothelial growth factor A)
- HIP1 (huntingtin interacting protein 1)
- CFAP96 (cilia and flagella associated protein 96)
- WSB1 (WD repeat and SOCS box containing 1)
- RPS13 (ribosomal protein S13)
- SMG1 (SMG1 nonsense mediated mRNA decay associated PI3K related kinase)
- SOX5 (SRY-box transcription factor 5)
- PTGS2 (prostaglandin-endoperoxide synthase 2)
- IFIT2 (interferon induced protein with tetratricopeptide repeats 2)
- NASP (nuclear autoantigenic sperm protein)
- PPIB (peptidylprolyl isomerase B)
- CTDSPL2 (CTD small phosphatase like 2)
- HIVEP2 (HIVEP zinc finger 2)
- HNRNPR (heterogeneous nuclear ribonucleoprotein R)
- ZBTB1 (zinc finger and BTB domain containing 1)
- ANLN (anillin, actin binding protein)
- EIF4A2 (eukaryotic translation initiation factor 4A2)
- MAP3K2 (mitogen-activated protein kinase kinase kinase 2)
- RPL32 (ribosomal protein L32)
- PITPNC1 (phosphatidylinositol transfer protein cytoplasmic 1)
- CHD1L (chromodomain helicase DNA binding protein 1 like)
- RPL18 (ribosomal protein L18)
- EEF1A1 (eukaryotic translation elongation factor 1 alpha 1)
- PLAUR (plasminogen activator, urokinase receptor)
- PHIP (PHIP subunit of CUL4-Ring ligase complex)
- NLGN1 (neuroligin 1)
- RPL26 (ribosomal protein L26)
- UGP2 (UDP-glucose pyrophosphorylase 2)
- ELF2 (E74 like ETS transcription factor 2)
- DNAJA1 (DnaJ heat shock protein family (Hsp40) member A1)
- HSD17B12 (hydroxysteroid 17-beta dehydrogenase 12)
- DEK (DEK proto-oncogene)
- TMSB10 (thymosin beta 10)
- HNRNPH1 (heterogeneous nuclear ribonucleoprotein H1)
- ARPP19 (cAMP regulated phosphoprotein 19)
